Organism: Homo sapiens
Source: CM4AI KOLF21J CRISPRi Gene Perturbation Atlas, Harmonizome

Up-regulated genes (253):
AARS1, ABCC11, ACTRT3, ADCY10, ADCY2, ADGB, ADRA1B, AIFM2, AJM1, AKAP3, ALDH3A1, ALG1L2, AMDHD1, AMER2, AMIGO2, ANGPTL5, ANKRD53, AP2A1, AP2S1, APOA5, ARHGDIA, ATP13A4, ATP5MGL, B4GALNT3, BABAM2,
BHLHE40, BMI1, BMP2, BSPH1, C17orf113, C18orf63, C2orf72, C3orf80, C4orf54, C6orf58, C8orf48, CA7, CALD1, CCL28, CCNA1, CD151, CD8A, CD8B2, CEACAM21, CENPQ, CHI3L2, CHMP1A, CHP2, CHTF8, CIBAR1,
CLEC4D, CNTN6, COL15A1, COL8A1, COX4I1, CPNE5, CSF1, CSNK2B, CTSS, CUL3, CXCR2, CXCR5, DENND10, DPEP1, DPRX, DQX1, DRP2, DYDC1, DYNAP, EFCC1, EPHA3, ERI1, ERVV-2, ETV7, EXOC1L,
EXOSC2, FADS6, FAM81B, FARSA, FGF22, FIBIN, FLNA, FMO3, FOXA3, FRMPD4, GABBR2, GGTA1, GJA3, GJB3, GJB4, GNA14, GNA15, GPR156, GPR34, GTF2H4, GXYLT1, H4C12, HAS2, HBQ1, HIC1,
HLA-DPA1, HMGB3, HMX2, HNF1B, HPCA, HPX, HTD2, IL17B, IL5RA, ISG20, ITGAE, ITIH6, JMJD7, KCNJ15, KCNK4, KREMEN2, KRT10, KRT222, KRTAP5-11, KRTAP5-9, LAT2, LDHA, LDHD, LIPC, LMOD2,
LOC112694756, LONRF2, LRRC24, LRRC71, LRRN4, LSMEM2, LTBP2, LVRN, LY6S, MAGEA12, MAGEA2B, MALT1, MAMSTR, MARCHF10, MARK4, METTL26, MMP13, MST1, MUC13, MUC20, MYL7, MYMK, MYOZ2, MYZAP, NDRG1,
NDUFV1, NKX3-1, NLRP6, NMUR1, NPSR1, NUP188, NXPH3, OCM, OR52E4, OR8D4, OSCP1, OSGIN1, OVCH1, PDE6A, PET117, PHLDB2, PIP5KL1, PIRT, PIWIL1, PLAAT4, PLIN3, PMAIP1, PNMA6A, POGLUT3, POMZP3,
PRAM1, PRDM1, PRICKLE4, PROKR1, PRSS55, PTGS2, PTPN7, PXDN, PXN, RABL6, RAD21L1, RAI2, RAMP1, RENBP, RNF103, RPS2, SAG, SAMD11, SCD5, SCO1, SCRG1, SERPINB3, SH2D3C, SHISA8, SIGLEC11,
SLC30A6, SLC49A3, SLC4A1, SMIM28, SMIM36, SNAI2, SPATC1, SPEM1, SPINT4, SPOCD1, STAR, STMND1, STOX2, STX11, SVOP, SYP, TAFA1, TAFA3, TBX15, TCF21, TEX53, TIMM23B, TLE6, TMEM132C, TMEM154,
TMEM191C, TMEM230, TMEM234, TMEM235, TMPRSS6, TMPRSS7, TNNC1, TRAPPC3L, TRIM73, TSNAXIP1, TSPAN1, TTC36, TUBA4B, TUBAL3, UBA7, UEVLD, VAPB, VSTM1, VWCE, XRCC6, ZACN, ZDHHC11B, ZFP92, ZNF2, ZNF441,
ZNF527, ZNF750, ZNF81

Silenced gene: CNEP1R1
